Gene set: LJP006 SKBR3 3H-mitoxantrone-0.37
Species: Homo sapiens
Database: Enrichr library LINCS L1000 Chem Pert
Set type: genes differentially expressed after treatment with a drug or compound
Resource: https://clue.io/

Up-regulated or higher (79):
- ABAT (4-aminobutyrate aminotransferase)
- ABCA1 (ATP binding cassette subfamily A member 1)
- ACKR3 (atypical chemokine receptor 3)
- ADH1B (alcohol dehydrogenase 1B (class I), beta polypeptide)
- AMIGO2 (adhesion molecule with Ig like domain 2)
- ARL4C (ARF like GTPase 4C)
- ATF3 (activating transcription factor 3)
- BAMBI (BMP and activin membrane bound inhibitor)
- BMP2 (bone morphogenetic protein 2)
- C3 (complement C3)
- CASP3 (caspase 3)
- CCL2 (C-C motif chemokine ligand 2)
- CCN1 (cellular communication network factor 1)
- CD163 (CD163 molecule)
- CDKN1A (cyclin dependent kinase inhibitor 1A)
- CLU (clusterin)
- CSRP2 (cysteine and glycine rich protein 2)
- CXCL1 (C-X-C motif chemokine ligand 1)
- CXCL10 (C-X-C motif chemokine ligand 10)
- CXCL2 (C-X-C motif chemokine ligand 2)
- CXCL8 (C-X-C motif chemokine ligand 8)
- DLC1 (DLC1 Rho GTPase activating protein)
- DSE (dermatan sulfate epimerase)
- DUSP5 (dual specificity phosphatase 5)
- EMP1 (epithelial membrane protein 1)
- FBLN1 (fibulin 1)
- FHL1 (four and a half LIM domains 1)
- FOSB (FosB proto-oncogene, AP-1 transcription factor subunit)
- FZD7 (frizzled class receptor 7)
- GBP1 (guanylate binding protein 1)
- GCH1 (GTP cyclohydrolase 1)
- GEM (GTP binding protein overexpressed in skeletal muscle)
- GLUL (glutamate-ammonia ligase)
- GNAI1 (G protein subunit alpha i1)
- H1-2 (H1.2 linker histone, cluster member)
- H2AC6 (H2A clustered histone 6)
- H2BC21 (H2B clustered histone 21)
- H2BC4 (H2B clustered histone 4)
- H2BC5 (H2B clustered histone 5)
- HBB (hemoglobin subunit beta)
- HBEGF (heparin binding EGF like growth factor)
- HPGD (15-hydroxyprostaglandin dehydrogenase)
- ICAM1 (intercellular adhesion molecule 1)
- IER3 (immediate early response 3)
- IL6 (interleukin 6)
- JUN (Jun proto-oncogene, AP-1 transcription factor subunit)
- KLF4 (KLF transcription factor 4)
- KLF9 (KLF transcription factor 9)
- LAP3 (leucine aminopeptidase 3)
- MAFF (MAF bZIP transcription factor F)
- MATN2 (matrilin 2)
- MCOLN1 (mucolipin TRP cation channel 1)
- MEIS1 (Meis homeobox 1)
- MFAP5 (microfibril associated protein 5)
- MS4A4A (membrane spanning 4-domains A4A)
- NFKBIA (NFKB inhibitor alpha)
- NR4A1 (nuclear receptor subfamily 4 group A member 1)
- NR4A2 (nuclear receptor subfamily 4 group A member 2)
- PDGFA (platelet derived growth factor subunit A)
- PEG10 (paternally expressed 10)
- PTGDS (prostaglandin D2 synthase)
- PTN (pleiotrophin)
- RAD23B (RAD23 nucleotide excision repair protein B)
- RAP2C (RAP2C, member of RAS oncogene family)
- SGK1 (serum/glucocorticoid regulated kinase 1)
- SIK1 (salt inducible kinase 1)
- SLC39A8 (solute carrier family 39 member 8)
- SPRY2 (sprouty RTK signaling antagonist 2)
- STK26 (serine/threonine kinase 26)
- TES (testin LIM domain protein)
- TFPI2 (tissue factor pathway inhibitor 2)
- TIMP3 (TIMP metallopeptidase inhibitor 3)
- TNFAIP3 (TNF alpha induced protein 3)
- TUBB2A (tubulin beta 2A class IIa)
- TXNIP (thioredoxin interacting protein)
- UGCG (UDP-glucose ceramide glucosyltransferase)
- XIST (X inactive specific transcript)
- ZFP36 (ZFP36 zinc finger CCCH-type)
- ZIC1 (Zic family zinc finger 1)

Down-regulated or lower (43):
- A2M (alpha-2-macroglobulin)
- ACSL1 (acyl-CoA synthetase long chain family member 1)
- ACTA2 (actin alpha 2, smooth muscle)
- ACTN1 (actinin alpha 1)
- ADD3 (adducin 3)
- ASRGL1 (asparaginase and isoaspartyl peptidase 1)
- CA2 (carbonic anhydrase 2)
- CCNF (cyclin F)
- CD200 (CD200 molecule)
- CEACAM5 (CEA cell adhesion molecule 5)
- CENPF (centromere protein F)
- CRISP3 (cysteine rich secretory protein 3)
- DCN (decorin)
- DDX3Y (DEAD-box helicase 3 Y-linked)
- DIO2 (iodothyronine deiodinase 2)
- DNM1L (dynamin 1L)
- EIF1AY (eukaryotic translation initiation factor 1A Y-linked)
- ENG (endoglin)
- FAS (Fas cell surface death receptor)
- GSE1 (Gse1 coiled-coil protein)
- IGL (immunoglobulin lambda locus)
- JADE2 (jade family PHD finger 2)
- JPT1 (Jupiter microtubule associated homolog 1)
- KDM5D (lysine demethylase 5D)
- KIF20A (kinesin family member 20A)
- KLK10 (kallikrein related peptidase 10)
- KLK11 (kallikrein related peptidase 11)
- KRT23 (keratin 23)
- LCN2 (lipocalin 2)
- METTL9 (methyltransferase 9, His-X-His N1(pi)-histidine)
- MLPH (melanophilin)
- MLXIP (MLX interacting protein)
- MMP7 (matrix metallopeptidase 7)
- NID2 (nidogen 2)
- NMU (neuromedin U)
- PIK3C2B (phosphatidylinositol-4-phosphate 3-kinase catalytic subunit type 2 beta)
- PIP (prolactin induced protein)
- PRKCD (protein kinase C delta)
- RPS4Y1 (ribosomal protein S4 Y-linked 1)
- SCNN1A (sodium channel epithelial 1 subunit alpha)
- SORL1 (sortilin related receptor 1)
- STEAP1 (STEAP family member 1)
- XYLT1 (xylosyltransferase 1)
